# FNTB

Organism: Homo sapiens
Source: Harmonizome dataset LINCS L1000 CMAP CRISPR Knockout Consensus Signatures
Set type: gene perturbation
Association: gene-gene associations by differential expression of gene A following perturbation of gene B
Measurement: gene expression by L1000 assay

farnesyltransferase, CAAX box, beta.  (NCBI Entrez Gene Database, 2342)

Increased expression (249):
WASHC4, MGP, INSR, HS2ST1, C7, MYO5C, CARMIL1, ARHGEF12, MS4A6A, COL5A2, POSTN, CES1, DKK1, GOLGA8A, AMIGO2, SERPINF1, LMO3, ANO1, NCOA3, PNISR, PTGIS, PLXNA1, FGFR1, GNAS, SRSF5,
GAA, F13A1, EIF4G1, COQ8A, CD163, PLN, ASPN, CDC42SE1, ABCC3, DMD, SRSF6, FILIP1L, FXYD6, DHRS2, COL15A1, TCTA, CD99, MOXD1, TBL1X, NRCAM, RXYLT1, RNASET2, NFIB, MSX1, KDM5D,
ESYT1, ANOS1, SIDT2, EGR2, ARGLU1, IQGAP2, KCTD14, STON1, ARHGAP32, OAS2, AGR2, SPTBN1, MLXIP, CEACAM5, KLF2, ENTPD1, NELL2, PLA2G2A, CD14, CSGALNACT1, AOC3, ALDH1A3, OAS1, CHRDL1, SORBS1,
CADM1, NBPF10, MXRA5, PAN2, HEPH, IRS1, FHL1, MTMR11, CTSZ, TENT5A, HNMT, HLA-DPA1, TBX3, BCHE, MEIS2, HMGCS1, TRIB2, GBP2, GATA6, IFI44L, CST3, PLOD2, CPE, KIF14, FGF13,
ZFC3H1, CFD, MPDZ, NCAM1, XAF1, EIF1AY, CD93, CCNA2, STC1, ZNF589, MKNK2, TGM2, SLIT2, FOXO1, SERINC5, ADH1B, CRYBG3, ESF1, CEACAM6, GOLGA8H, NACC2, PTCH1, SERPINA1, CCL4, PPIG,
REV3L, PDZRN3, PTK2, SRPRA, EPS8, MAN2A1, EIF5B, SLCO2B1, COL10A1, CSAD, MERTK, OAS3, DDR2, MLEC, SFTPA2, MX2, ALDH1A2, SON, SHFL, LRRFIP1, GAB2, LAIR1, ETV5, RPS4Y1, MACF1,
TMX4, HERC5, GREB1, PPFIBP2, SERPINA3, LYST, VCL, MAFB, SLC16A2, BCL2, LRP4, SLC19A2, FMO2, RBM26, RARRES2, NOP56, WDFY3, CADPS2, CIAPIN1, PLXNB2, IFT81, HSPA8, SIGLEC1, RAB15, SLC46A3,
KCNK3, VCAN, SGCD, RIOX2, SEMA6A, ADAM22, GPC3, DGAT1, SHTN1, SVIL, ITPR3, SLCO2A1, PCBP2, KLF6, DIXDC1, PROM1, SCD5, CCL18, NR2F1, OPHN1, PRKCB, QKI, SOBP, COL6A2, TAGLN,
PHF11, LPAR6, ACOX2, CS, TMEM135, NINL, GOLGB1, SNX10, CLEC7A, KMT2A, SLC25A6, DNPEP, EIF5A, CNOT2, RNF38, TACC1, DMXL2, IGF1, CTSH, LEF1, TMCC1, SEMA3C, LOXL1, CPD, ACD,
RBM25, SFTPC, AIM2, ATP8A1, CUX1, SNHG14, PEG3, RBM6, SPRY2, PNN, LPP, NID1, EDNRB, LGMN, DST, MAGEA12, MS4A4A, SCML2, IL6ST, CAV2, PDE3B, CDH2, HSD17B6, HERPUD1

Decreased expression (250):
PTGS2, JCHAIN, S100A8, MAP7, FST, CA12, LTF, HTRA1, FABP5, S100A9, CXCL14, TXNDC9, ANPEP, CA2, TFPI2, KRT14, ADD3, MMP9, PRG2, BASP1, H1-2, XPO7, DNM1L, TCEAL9, BBOX1,
PRPF4, CHI3L1, IGFBP2, LCP1, HOXC10, RGCC, CD59, KRT15, LGALS1, HBD, GJA1, FIS1, SERPINE2, H2AC6, KRT23, UCHL1, SRGN, EHF, SLC44A4, BEX3, CST7, PPP1R3C, POLG2, ID1, AOC1,
PRKCI, ANXA1, LPAR1, EREG, LRRC17, PFN2, MLF1, CLC, UROD, MMP8, S100A12, KLK5, FOLR1, CDH6, CEACAM8, LCN2, STC2, DEFA4, PCK1, ZNF395, KRT5, XIC, TOB1, SNAI2, SCGB2A1,
LYPLA1, NUP85, FXYD2, TMEM38B, IPO13, SERPINB2, CRABP2, ACP5, ARG1, ZBED2, FGFR3, CNOT7, PTHLH, SMYD3, PLK1, RIDA, KLK7, SNCA, CYB5A, PIK3CA, RIT1, CALML3, AKR1C3, DCK, SLPI,
CAPG, PRKAR2B, ITGAE, NRIP3, DIPK1A, CD9, CAPN1, TNNT1, TMEM14B, FJX1, SCGB2A2, IGFBP4, STOM, SERPINB5, PDCD10, COL17A1, RALA, BPI, NNMT, EAF2, S100A2, PLGRKT, TSPO, GADD45A, PSTPIP2,
H2BC5, PECR, ZBTB18, IL1RN, VAV3, BCAT2, KRT6B, SAMSN1, CXCL12, FTH1, CNIH4, KLK10, UCHL3, PKM, PLAAT4, BIRC3, PERP, NAT1, SCGB1D2, IL1A, CCL20, COMMD8, FGFR4, CALB1, CDK14,
EGOT, CXCL1, BAMBI, SOD2, KAZN, AGTR1, ARHGAP22, DPEP3, POLE2, NTRK2, TECR, TM4SF1, POLE3, HMGCS2, MBL2, SGK1, CTSD, GGH, ARL3, ABCC4, STEAP1B, GPER1, AREG, CRYM, CLTB,
PTK2B, DEPP1, COA3, IL15, PELI1, IL7R, PRTN3, LSM3, ADAMDEC1, RFTN1, CENPU, DUSP14, AHSP, H2AC25, AZU1, OLFML2A, FBXO3, CXCL3, CTSG, TMEM176A, TSC22D1, MRPL58, NGRN, NFIL3, PTP4A1,
ADM, IFNAR1, ADAMTS1, SKP1, FAM50B, AKR7A2, BEX4, ADK, ODC1, CAPZA2, SLC17A3, PLAT, LAMTOR3, S100A14, PDZK1, ERLIN1, KLF1, KRT10, DNALI1, CCNG2, FCER1A, DLEU1, LSM4, SLC25A16, PTMS,
FABP1, LAPTM4B, SLAMF7, ECI2, XK, ATF1, MGAM, BET1, TFF3, DYNLT1, LRP2, CALR, SLC2A1, SLC4A4, TSPAN3, NDUFB5, VWA5A, STXBP2, CXCL2, CCNH, ZNHIT1, CLEC2B, MMP10, RPL39L, PTPA

Link: https://ncbi.nlm.nih.gov/gene/2342
